Fluvoxamine_A-427
Homo sapiens, Harmonizome dataset Tahoe Therapeutics Tahoe 100M Perturbation Atlas

Fluvoxamine perturbation in A-427 cell line (Tahoe Therapeutics)

Set type: drug perturbation
Association: gene-drug perturbation associations by differential expression of gene following drug perturbation
Measurement: gene expression by RNA-seq

Increased expression (100):
- KDM3A (lysine demethylase 3A)
- ERRFI1 (ERBB receptor feedback inhibitor 1)
- SLC2A3 (solute carrier family 2 member 3)
- RPL3 (ribosomal protein L3)
- ATP11A (ATPase phospholipid transporting 11A)
- EEF2 (eukaryotic translation elongation factor 2)
- EGLN1 (egl-9 family hypoxia inducible factor 1)
- ARHGAP12 (Rho GTPase activating protein 12)
- ARRDC3 (arrestin domain containing 3)
- MGAT4C (MGAT4 family member C)
- EEF1A1 (eukaryotic translation elongation factor 1 alpha 1)
- GASK1B (golgi associated kinase 1B)
- PUM2 (pumilio RNA binding family member 2)
- YEATS2 (YEATS domain containing 2)
- CHD1 (chromodomain helicase DNA binding protein 1)
- PER1 (period circadian regulator 1)
- NCKAP1 (NCK associated protein 1)
- EIF4A2 (eukaryotic translation initiation factor 4A2)
- MARCHF6 (membrane associated ring-CH-type finger 6)
- CAMTA1 (calmodulin binding transcription activator 1)
- ZBTB20 (zinc finger and BTB domain containing 20)
- OGA (O-GlcNAcase)
- KLHL24 (kelch like family member 24)
- BRWD3 (bromodomain and WD repeat domain containing 3)
- BRWD1 (bromodomain and WD repeat domain containing 1)
- ZNF292 (zinc finger protein 292)
- DHX15 (DEAH-box helicase 15)
- VPS8 (VPS8 subunit of CORVET complex)
- LEMD3 (LEM domain containing 3)
- ANKRD36 (ankyrin repeat domain 36)
- CPOX (coproporphyrinogen oxidase)
- PLEC (plectin)
- ZNF217 (zinc finger protein 217)
- FLNA (filamin A)
- PPP2R2A (protein phosphatase 2 regulatory subunit Balpha)
- CABIN1 (calcineurin binding protein 1)
- AFDN (afadin, adherens junction formation factor)
- NBAS (NBAS subunit of NRZ tethering complex)
- TRPC4AP (transient receptor potential cation channel subfamily C member 4 associated protein)
- PDK4 (pyruvate dehydrogenase kinase 4)
- KLC1 (kinesin light chain 1)
- PCNX1 (pecanex 1)
- PNISR (PNN interacting serine and arginine rich protein)
- PPP1R12B (protein phosphatase 1 regulatory subunit 12B)
- CASC3 (CASC3 exon junction complex subunit)
- CDK19 (cyclin dependent kinase 19)
- MBD5 (methyl-CpG binding domain protein 5)
- EPHA6 (EPH receptor A6)
- SNX13 (sorting nexin 13)
- RHBDD1 (rhomboid domain containing 1)
- KDM6A (lysine demethylase 6A)
- NUP58 (nucleoporin 58)
- ITGB1 (integrin subunit beta 1)
- CEP95 (centrosomal protein 95)
- HNRNPH1 (heterogeneous nuclear ribonucleoprotein H1)
- MANBA (mannosidase beta)
- CCNG2 (cyclin G2)
- VPS41 (VPS41 subunit of HOPS complex)
- FHIP1A (FHF complex subunit HOOK interacting protein 1A)
- CTNNBL1 (catenin beta like 1)
- DMTF1 (cyclin D binding myb like transcription factor 1)
- TAF4B (TATA-box binding protein associated factor 4b)
- THOC1 (THO complex subunit 1)
- TFG (trafficking from ER to golgi regulator)
- BLTP1 (bridge-like lipid transfer protein family member 1)
- CLDND1 (claudin domain containing 1)
- DIPK2A (divergent protein kinase domain 2A)
- WDR41 (WD repeat domain 41)
- TNRC6A (trinucleotide repeat containing adaptor 6A)
- SLC49A4 (solute carrier family 49 member 4)
- DSCAM (DS cell adhesion molecule)
- MAT2A (methionine adenosyltransferase 2A)
- TRPM7 (transient receptor potential cation channel subfamily M member 7)
- STRN3 (striatin 3)
- RNF145 (ring finger protein 145)
- HERC1 (HECT and RLD domain containing E3 ubiquitin protein ligase family member 1)
- PPP1R21 (protein phosphatase 1 regulatory subunit 21)
- MARS1 (methionyl-tRNA synthetase 1)
- NONO (non-POU domain containing octamer binding)
- PFKFB4 (6-phosphofructo-2-kinase/fructose-2,6-biphosphatase 4)
- OCLN (occludin)
- PIK3R4 (phosphoinositide-3-kinase regulatory subunit 4)
- PCCB (propionyl-CoA carboxylase subunit beta)
- ATRN (attractin)
- AXIN2 (axin 2)
- SRSF1 (serine and arginine rich splicing factor 1)
- LRRFIP2 (LRR binding FLII interacting protein 2)
- MAP3K2 (mitogen-activated protein kinase kinase kinase 2)
- HSPA4 (heat shock protein family A (Hsp70) member 4)
- PALS2 (protein associated with LIN7 2, MAGUK p55 family member)
- TSPAN9 (tetraspanin 9)
- RPL4 (ribosomal protein L4)
- HNRNPA2B1 (heterogeneous nuclear ribonucleoprotein A2/B1)
- EHBP1L1 (EH domain binding protein 1 like 1)
- SMG1 (SMG1 nonsense mediated mRNA decay associated PI3K related kinase)
- TMEM39A (transmembrane protein 39A)
- SMYD3 (SET and MYND domain containing 3)
- UBP1 (upstream binding protein 1)
- COG5 (component of oligomeric golgi complex 5)
- NUDCD3 (NudC domain containing 3)

Decreased expression (100):
- VIM (vimentin)
- NLGN1 (neuroligin 1)
- SEMA3A (semaphorin 3A)
- GAPDH (glyceraldehyde-3-phosphate dehydrogenase)
- HSP90AA1 (heat shock protein 90 alpha family class A member 1)
- TMSB10 (thymosin beta 10)
- AREG (amphiregulin)
- PDE4D (phosphodiesterase 4D)
- SCD (stearoyl-CoA desaturase)
- MMP12 (matrix metallopeptidase 12)
- SMURF2 (SMAD specific E3 ubiquitin protein ligase 2)
- ANKRD12 (ankyrin repeat domain 12)
- HSP90B1 (heat shock protein 90 beta family member 1)
- PTMA (prothymosin alpha)
- SERPINB2 (serpin family B member 2)
- FTL (ferritin light chain)
- ACTG1 (actin gamma 1)
- PCDH7 (protocadherin 7)
- ALDH1A1 (aldehyde dehydrogenase 1 family member A1)
- SMC4 (structural maintenance of chromosomes 4)
- DPYD (dihydropyrimidine dehydrogenase)
- DST (dystonin)
- HMGA2 (high mobility group AT-hook 2)
- ANXA1 (annexin A1)
- RASAL2 (RAS protein activator like 2)
- TOP2A (DNA topoisomerase II alpha)
- MYL12B (myosin light chain 12B)
- RPS6 (ribosomal protein S6)
- SLC38A2 (solute carrier family 38 member 2)
- SEMA3C (semaphorin 3C)
- HSPD1 (heat shock protein family D (Hsp60) member 1)
- ROBO2 (roundabout guidance receptor 2)
- ZNF804A (zinc finger protein 804A)
- DLC1 (DLC1 Rho GTPase activating protein)
- TUBA1B (tubulin alpha 1b)
- NHSL1 (NHS like 1)
- NAP1L1 (nucleosome assembly protein 1 like 1)
- MAP1B (microtubule associated protein 1B)
- EHBP1 (EH domain binding protein 1)
- YAP1 (Yes1 associated transcriptional regulator)
- PABPC1 (poly(A) binding protein cytoplasmic 1)
- PTGES3 (prostaglandin E synthase 3)
- STARD4 (StAR related lipid transfer domain containing 4)
- RIMS2 (regulating synaptic membrane exocytosis 2)
- RAB7A (RAB7A, member RAS oncogene family)
- MKI67 (marker of proliferation Ki-67)
- NUCKS1 (nuclear casein kinase and cyclin dependent kinase substrate 1)
- HSP90AB1 (heat shock protein 90 alpha family class B member 1)
- LRRTM4 (leucine rich repeat transmembrane neuronal 4)
- PFN1 (profilin 1)
- POTEF (POTE ankyrin domain family member F)
- TFPI (tissue factor pathway inhibitor)
- CCND1 (cyclin D1)
- RTN4 (reticulon 4)
- BIRC3 (baculoviral IAP repeat containing 3)
- SRGAP1 (SLIT-ROBO Rho GTPase activating protein 1)
- PITPNC1 (phosphatidylinositol transfer protein cytoplasmic 1)
- IFIH1 (interferon induced with helicase C domain 1)
- TPI1 (triosephosphate isomerase 1)
- ENO1 (enolase 1)
- LMO7 (LIM domain 7)
- RPLP0 (ribosomal protein lateral stalk subunit P0)
- RPLP1 (ribosomal protein lateral stalk subunit P1)
- CNRIP1 (cannabinoid receptor interacting protein 1)
- CELF2 (CUGBP Elav-like family member 2)
- RPS8 (ribosomal protein S8)
- EGR1 (early growth response 1)
- HMGA1 (high mobility group AT-hook 1)
- ASPH (aspartate beta-hydroxylase)
- RPL35A (ribosomal protein L35a)
- MYL12A (myosin light chain 12A)
- EIF4G3 (eukaryotic translation initiation factor 4 gamma 3)
- ACTR2 (actin related protein 2)
- NFAT5 (nuclear factor of activated T cells 5)
- TPT1 (tumor protein, translationally-controlled 1)
- ERC1 (ELKS/RAB6-interacting/CAST family member 1)
- ERBB4 (erb-b2 receptor tyrosine kinase 4)
- CCN2 (cellular communication network factor 2)
- VMP1 (vacuole membrane protein 1)
- CENPF (centromere protein F)
- SYT1 (synaptotagmin 1)
- RPL19 (ribosomal protein L19)
- RPS27A (ribosomal protein S27a)
- CALR (calreticulin)
- MBNL1 (muscleblind like splicing regulator 1)
- KPNB1 (karyopherin subunit beta 1)
- CANX (calnexin)
- HSPB1 (heat shock protein family B (small) member 1)
- RPL12 (ribosomal protein L12)
- CCT6A (chaperonin containing TCP1 subunit 6A)
- RPS21 (ribosomal protein S21)
- RPS19 (ribosomal protein S19)
- BPTF (bromodomain PHD finger transcription factor)
- MSRB3 (methionine sulfoxide reductase B3)
- LDHB (lactate dehydrogenase B)
- GNAS (GNAS complex locus)
- LOC102724023 (glutamine amidotransferase class 1 domain containing 3B)
- ERBIN (erbb2 interacting protein)
- TMEM123 (transmembrane protein 123)
- TENM3 (teneurin transmembrane protein 3)
